# LJP006 HCC515 24H-radicicol-0.37

Organism: Homo sapiens
Source: Enrichr library LINCS L1000 Chem Pert
Set type: genes differentially expressed after treatment with a drug or compound
Resource: https://clue.io/

Up-regulated or higher (59):
- COX7A1 (cytochrome c oxidase subunit 7A1)
- APOB (apolipoprotein B)
- PTGIS (prostaglandin I2 synthase)
- CRYAB (crystallin alpha B)
- PCDH9 (protocadherin 9)
- HSPH1 (heat shock protein family H (Hsp110) member 1)
- CDKN2A (cyclin dependent kinase inhibitor 2A)
- ZKSCAN1 (zinc finger with KRAB and SCAN domains 1)
- MFAP5 (microfibril associated protein 5)
- CYP4B1 (cytochrome P450 family 4 subfamily B member 1)
- SCGB2A2 (secretoglobin family 2A member 2)
- APOA2 (apolipoprotein A2)
- SLIT2 (slit guidance ligand 2)
- DSP (desmoplakin)
- RGS4 (regulator of G protein signaling 4)
- PCYOX1 (prenylcysteine oxidase 1)
- NEFH (neurofilament heavy chain)
- ANOS1 (anosmin 1)
- NKX3-1 (NK3 homeobox 1)
- HMOX1 (heme oxygenase 1)
- PLBD1 (phospholipase B domain containing 1)
- SERPINH1 (serpin family H member 1)
- MSMB (microseminoprotein beta)
- CD52 (CD52 molecule)
- SORBS2 (sorbin and SH3 domain containing 2)
- HSPA8 (heat shock protein family A (Hsp70) member 8)
- BEX1 (brain expressed X-linked 1)
- EPHA3 (EPH receptor A3)
- LIMCH1 (LIM and calponin homology domains 1)
- CES1 (carboxylesterase 1)
- CALD1 (caldesmon 1)
- TMEM47 (transmembrane protein 47)
- KRT19 (keratin 19)
- FGG (fibrinogen gamma chain)
- KRT13 (keratin 13)
- MYL9 (myosin light chain 9)
- FZD7 (frizzled class receptor 7)
- ASPN (asporin)
- GATA3 (GATA binding protein 3)
- KRT14 (keratin 14)
- TACSTD2 (tumor associated calcium signal transducer 2)
- TIMP3 (TIMP metallopeptidase inhibitor 3)
- ALB (albumin)
- SPR (sepiapterin reductase)
- ZNF91 (zinc finger protein 91)
- AGR2 (anterior gradient 2, protein disulphide isomerase family member)
- KLHL9 (kelch like family member 9)
- PSD3 (pleckstrin and Sec7 domain containing 3)
- ECM2 (extracellular matrix protein 2)
- GADD45B (growth arrest and DNA damage inducible beta)
- ME1 (malic enzyme 1)
- GASK1B (golgi associated kinase 1B)
- GPC3 (glypican 3)
- IL1RN (interleukin 1 receptor antagonist)
- ITPR1 (inositol 1,4,5-trisphosphate receptor type 1)
- MGP (matrix Gla protein)
- ABAT (4-aminobutyrate aminotransferase)
- RGS2 (regulator of G protein signaling 2)
- PIK3R3 (phosphoinositide-3-kinase regulatory subunit 3)

Down-regulated or lower (40):
- TYMS (thymidylate synthetase)
- JUN (Jun proto-oncogene, AP-1 transcription factor subunit)
- EREG (epiregulin)
- PHLDA1 (pleckstrin homology like domain family A member 1)
- MGLL (monoglyceride lipase)
- TMEM158 (transmembrane protein 158)
- CAV1 (caveolin 1)
- DERA (deoxyribose-phosphate aldolase)
- IER3 (immediate early response 3)
- MELK (maternal embryonic leucine zipper kinase)
- KLF4 (KLF transcription factor 4)
- CENPU (centromere protein U)
- SFRP1 (secreted frizzled related protein 1)
- ARL4C (ARF like GTPase 4C)
- TFPI2 (tissue factor pathway inhibitor 2)
- GNG11 (G protein subunit gamma 11)
- CD47 (CD47 molecule)
- GRIA2 (glutamate ionotropic receptor AMPA type subunit 2)
- TFPI (tissue factor pathway inhibitor)
- TFDP1 (transcription factor Dp-1)
- GGH (gamma-glutamyl hydrolase)
- FOSB (FosB proto-oncogene, AP-1 transcription factor subunit)
- DUSP6 (dual specificity phosphatase 6)
- CASP1 (caspase 1)
- CD44 (CD44 molecule (IN blood group))
- MET (MET proto-oncogene, receptor tyrosine kinase)
- CDKN1A (cyclin dependent kinase inhibitor 1A)
- TNC (tenascin C)
- ADCY1 (adenylate cyclase 1)
- RUNX3 (RUNX family transcription factor 3)
- ETS2 (ETS proto-oncogene 2, transcription factor)
- LGALS1 (galectin 1)
- FOSL1 (FOS like 1, AP-1 transcription factor subunit)
- EPHB2 (EPH receptor B2)
- PDE4B (phosphodiesterase 4B)
- STC1 (stanniocalcin 1)
- TOP2A (DNA topoisomerase II alpha)
- CDK1 (cyclin dependent kinase 1)
- PNMA2 (PNMA family member 2)
- CLCA1 (chloride channel accessory 1)
